Organism: Homo sapiens
Source: Harmonizome dataset CMAP Signatures of Differentially Expressed Genes for Small Molecules
Set type: small molecule perturbation
Association: gene-small molecule associations by differential expression of gene following small molecule perturbation
Measurement: gene expression by microarray

Increased expression (99):
- ACTG2 (actin gamma 2, smooth muscle)
- ZSWIM1 (zinc finger SWIM-type containing 1)
- GK3 (glycerol kinase 3)
- DNAJB12 (DnaJ heat shock protein family (Hsp40) member B12)
- MBD1 (methyl-CpG binding domain protein 1)
- CDON (cell adhesion associated, oncogene regulated)
- MAP2K5 (mitogen-activated protein kinase kinase 5)
- COL11A2 (collagen type XI alpha 2 chain)
- PLEKHF1 (pleckstrin homology and FYVE domain containing 1)
- OVOL2 (ovo like zinc finger 2)
- THBS3 (thrombospondin 3)
- TRPC1 (transient receptor potential cation channel subfamily C member 1)
- SYNDIG1 (synapse differentiation inducing 1)
- DGKQ (diacylglycerol kinase theta)
- PBXIP1 (PBX homeobox interacting protein 1)
- SLC9A7 (solute carrier family 9 member A7)
- AGFG1 (ArfGAP with FG repeats 1)
- FHL1 (four and a half LIM domains 1)
- LTBP4 (latent transforming growth factor beta binding protein 4)
- THNSL1 (threonine synthase like 1)
- ARFGEF2 (ARF guanine nucleotide exchange factor 2)
- MAP2K7 (mitogen-activated protein kinase kinase 7)
- ADAM22 (ADAM metallopeptidase domain 22)
- YTHDC1 (YTH N6-methyladenosine RNA binding protein C1)
- CSF1 (colony stimulating factor 1)
- SOX4 (SRY-box transcription factor 4)
- RAB30 (RAB30, member RAS oncogene family)
- IFT27 (intraflagellar transport 27)
- ZNF440 (zinc finger protein 440)
- MYH14 (myosin heavy chain 14)
- CROCC (ciliary rootlet coiled-coil, rootletin)
- NEAT1 (nuclear paraspeckle assembly transcript 1)
- ING2 (inhibitor of growth family member 2)
- GLYR1 (glyoxylate reductase 1 homolog)
- HFE (homeostatic iron regulator)
- NECTIN3 (nectin cell adhesion molecule 3)
- CCNG2 (cyclin G2)
- C8orf44 (chromosome 8 putative open reading frame 44)
- SNX13 (sorting nexin 13)
- S100A13 (S100 calcium binding protein A13)
- PCNX1 (pecanex 1)
- SLC1A4 (solute carrier family 1 member 4)
- ECE1 (endothelin converting enzyme 1)
- TMEM53 (transmembrane protein 53)
- AGGF1 (angiogenic factor with G-patch and FHA domains 1)
- ARNT (aryl hydrocarbon receptor nuclear translocator)
- SMIM14 (small integral membrane protein 14)
- SPAM1 (sperm adhesion molecule 1)
- SUGP1 (SURP and G-patch domain containing 1)
- CFAP410 (cilia and flagella associated protein 410)
- SOS2 (SOS Ras/Rho guanine nucleotide exchange factor 2)
- CAMSAP1 (calmodulin regulated spectrin associated protein 1)
- NLRX1 (NLR family member X1)
- RAC3 (Rac family small GTPase 3)
- PHF20 (PHD finger protein 20)
- EPN1 (epsin 1)
- PFKFB2 (6-phosphofructo-2-kinase/fructose-2,6-biphosphatase 2)
- NRSN2 (neurensin 2)
- GPR153 (G protein-coupled receptor 153)
- CEP295 (centrosomal protein 295)
- MAPK8IP1 (mitogen-activated protein kinase 8 interacting protein 1)
- TTC9 (tetratricopeptide repeat domain 9)
- MBNL2 (muscleblind like splicing regulator 2)
- DNMT3A (DNA methyltransferase 3 alpha)
- HMOX1 (heme oxygenase 1)
- TRIM66 (tripartite motif containing 66)
- DHX34 (DExH-box helicase 34)
- CPQ (carboxypeptidase Q)
- PIK3R5 (phosphoinositide-3-kinase regulatory subunit 5)
- PTGDS (prostaglandin D2 synthase)
- TNKS2 (tankyrase 2)
- H3C6 (H3 clustered histone 6)
- DUSP10 (dual specificity phosphatase 10)
- DNAJB5 (DnaJ heat shock protein family (Hsp40) member B5)
- MX1 (MX dynamin like GTPase 1)
- ABCC3 (ATP binding cassette subfamily C member 3)
- FOXG1 (forkhead box G1)
- TUBA3C (tubulin alpha 3c)
- IL36G (interleukin 36 gamma)
- RECQL5 (RecQ like helicase 5)
- PIP5K1A (phosphatidylinositol-4-phosphate 5-kinase type 1 alpha)
- XRCC6 (X-ray repair cross complementing 6)
- XYLB (xylulokinase)
- GPER1 (G protein-coupled estrogen receptor 1)
- ARTN (artemin)
- MAN1A2 (mannosidase alpha class 1A member 2)
- GPR137 (G protein-coupled receptor 137)
- ODAD2 (outer dynein arm docking complex subunit 2)
- TMT1A (thiol methyltransferase 1A)
- APBB2 (amyloid beta precursor protein binding family B member 2)
- HDAC7 (histone deacetylase 7)
- RTN2 (reticulon 2)
- DNAJC4 (DnaJ heat shock protein family (Hsp40) member C4)
- NPM3 (nucleophosmin/nucleoplasmin 3)
- SPTBN1 (spectrin beta, non-erythrocytic 1)
- SATB2 (SATB homeobox 2)
- ASPH (aspartate beta-hydroxylase)
- KCNMA1 (potassium calcium-activated channel subfamily M alpha 1)
- PLCB1 (phospholipase C beta 1)

Decreased expression (100):
ABCC4, BPGM, BTF3P12, C1orf105, CA11, CCNO, CEMIP, CEP170B, CHKB, CHST8, CLDN15, CLEC16A, CORT, COX6A2, DDX31, DENND1A, DENND4B, DVL1, EXD3, FAM110B, FAM184A, FAM186A, FSD1, FURIN, FUT1,
GIT1, GLRA1, GNG4, GRPR, GSTT4, HOXA4, HSPA1L, HTR1E, IFIT1, IL17RB, IL4R, ITGA3, KANSL1L, KAT2A, KDM5C, KIF13B, KMT5A, KRI1, LAMP3, LARP6, LHPP, LMCD1, LTBP3, LY6G6C, MAMLD1,
MAP3K1, MNX1, MTHFD2L, MYO1F, N4BP3, NES, NPIPB15, OR2F1, PDE6B, PELP1, PIGN, PLEKHO1, QPCT, RAD54L2, RAI14, RASSF1, RNF126P1, RNPEPL1, RPAP1, RPGR, RPL13P5, SELENOP, SERTAD3, SIX1, SLC22A14,
SLIT2, SMCO4, SPHK1, STBD1, STEAP3, STRA6, TAB1, TBX19, TCTN2, TH, THNSL2, TIMM9, TMEM212, TPCN1, TSLIG2, TTLL1, URB2, USP6NL, YJU2B, ZBTB22, ZNF35, ZNF428, ZNF446, ZNF580, ZNF750

Gene set: LY-294002-5236
